Organism: Rattus norvegicus
Source: Enrichr library DrugMatrix
Set type: genes differentially expressed in rat or human cells and tissues after a compound
Resource: https://ntp.niehs.nih.gov/drugmatrix/

Up-regulated or higher (374):
Rap1gap, Kcna2, Nnt, Xylb, Hk1, Cotl1, Gstm1, Adhfe1, Kti12, Sypl1, Acsm2, Atp5mc3, Gldc, Slc25a10, Dlat, Snw1, Tacr1, Lamtor1, Tnfsf12, Nlgn2, Ehhadh, Slpi, Dcxr, Slc38a2, Atp5po,
Atp6v1a, Rere, Tgm2, Micos10, Lamp1, Stard7, Clta, Ndrg1, Canx, Hpn, Ldhb, Dpp4, Mbd3, Igfbp3, Git1, Rad23b, Mgp, Crat, Ivns1abp, Uso1, Mapk8ip1, C1qbp, Arid2, Hspa5, Hao2,
Fbxw5, Egf, Ghdc, Pecr, Id2, Agxt2, Tollip, Slc22a2, Kctd6, Rbm39, Mdh2, Cux1-ps1, Pyroxd2, Marchf6, Itgb1, Eci3, Taldo1, Sptbn1, Aqp4, Apoo, Pah, Prss8, Gal, Mrfap1, Slc27a2,
Aadat, Srsf5, Ak4, Smad5, Inhbe, C17h6orf62-ps1, Acta2, LOC120102456, Kctd9, Sc5d, RGD1561181, Cdo1, Atp5mc2, Nptxr, Cubn, Cyb5a, Mtmr6, Agrn, Slc4a4, Mrpl17, Cpq, Atp1b1, Cpt1a, Unc93b1, Btbd2,
Ciapin1, Maf, Ndufa3, G0s2, Dmgdh, Lrp2, Id3, Psmd2, Slc16a1, Ppfia4, Adtrp, Ptcd3, Vps51, Ctbp1, Gstp1, Tfrc, Clp1, Lrpap1, Mrps5, Slc9a3, Pttg1ip, Slc22a5, Hand1, Nedd4, Cela1,
Tmed2, Cltc, Ldha, Acyp1, Pgrmc1, Atp6ap2, Uqcrh, Tardbp, Ptgr2, Chpt1, Eps8l2, Gdi2, Rnf5, Bckdk, Rhcg, LOC690109, Chst10, Tmbim6, Slc25a33, Pc, Anapc5, Ndufb10, Calb1, Maf1, Tbc1d14,
Rbpms2, Clic4, Akt1, Gar1, Csad, Glmp, Baat, Spred2, Hacl1, Cd63, Ube2v2, Idh3g, Hmga2, Fads1, Tst, Crtap, Slc3a1, Col4a1, Ndufs7, Hibadh, Slc35e3, Degs1, C13h1orf115, Cfl1, Rnf19a,
Hsbp1, Rai14, Smad4, Spp2, Nherf1, Atp5f1a, Ahcy, Sert1, Mgat3, Rraga, Tsn, Vdac2, Stx7, Upb1, Adi1, Copa, Slc38a3, Pnp, Ppp1r1a, Ninj1, Wsb2, Slc7a7, Cs, Dstn, Ezr,
Rida, Epcam, Rbm8a, Zfp469, Plau, Ip6k1, C1h9orf85, Ddx27, Selenbp1, Adra1b, Sumo3, Aspg, Ehd1, Rmnd5a, Sdhd, Nr2f2, Cyp4a8, Myh9, Ppp2ca, Arf4, Rps8, Gpx3, Slc6a8, Dhtkd1, Clcnka,
Rock2, Nsmce2, Nudt4, G6pc1, LOC103690178, Mfn2, Palm2akap2, Bzw1, Fbp1, Nsf, Igsf11, Slc25a3, Snx3, Ppp1cb, Rpl29, Gstt3, Nit1, Eif4g2, Sod1, Kiaa1191, Hipk1, Ranbp1, Ppp2r1b, Atp5pb, Uqcrc2,
Ak3, Gclc, Aldh6a1, Tpt1, Clcn1, Slc22a18, Vdac3, Slc6a18, Dock8, Hspa2, Galm, Pcbp1, Kdelr1, Glod5, Pnpla2, Nme1, Abhd17c, Tceal9, Sult1c2a, Clpx, Pdia3, Nipsnap1, Gabarap, Pabir1, Plod2,
Cd74, Dusp7, Hcfc1r1, Pgam1, Slc22a12, Stmp1, Prelid1, Cyp51, Abhd14b, Unc5a, Chdh, P4hb, Vamp2, Prodh2, Rab11fip3, Acox1, Rhoa, Anapc2, Banf1, Pnrc1, Cxxc5, Ewsr1, Anp32a, Rfk, Smpd1,
Shmt2, Tpcn1, Bgn, Rack1, Ttyh3, Atp6v0e2, Trpc4ap, Cox5a, Plekhb2, Septin4, Ubqln1, Etnk1, Tns1, Tmem50b, Coa5, Nr0b2, Tmed10, Umod, Ephx1, Ltbp4, Apcs, Nisch, Thada, Aspa, Bex3,
Lzts2, Fmo1, Slc48a1, Txn1, Slc37a4, Irf2bpl, Spc25, Cnpy3, Abca2, Mpst, Perp, Pck1, Ccni, Ogt, Agpat1, Sec31a, Hsd17b2, Immt, Folr1, Acads, Igfbp5, Popdc2, Cyp2e1, Abhd14a, Arhgap39,
Abcc4, Ces1c, Gatm, Ybx3, Galnt11, Zfyve21, Pgk1, Echs1, Ubqln4, Ppfibp1, Rela, Bri3, Dio1, Ei24, Gsr, Trim28, Mast4, Slc13a2, Comt, Prkar2a, Mag, Akr7a3, Selenop, UGT1A6

Down-regulated or lower (226):
Tpm2, Kat5, Fbxo9, Mrpl43, Pacc1, Rhoc, Efr3a, Mrps25, Acaa2, Gsta3, Marcks, Nit2, Pitpnb, Krt7, Fahd2a, Grhpr, Timm10, Atp2b1, Rps17, Zdhhc16, LOC302085, Psmb10, Cope, Selenof, Sat2,
Mrps23, Rps3a, Diaph1, Nedd8, Timm8a1, Tspan3, RGD1563521, Rpl10, Pfdn5, Wfdc2, Wtap, Ctsh, Psmb7, Atp5mc1, Mrpl9, Cox7b, RGD1564906, Cyb5b, Adprs, Rps20, Fmc1, Jup, Son, Hikeshi, Cops6,
Mpc1, Selenow, Med1, Anapc11, Mtarc2, Kgd4, Nrep, Ube2b, Flna, Sparc, Acadl, Atp6v0b, Cox7a2l, Uqcc2, Acat1, Dcn, Ttc1, Gadd45gip1, Yrdc, Retsat, Psma5, Rpl12, Fxyd2, Mrpl28, Fcf1,
Baz1b, Washc3, Naxd, Tnc, Cstb, Acsl4, Rbp1, Sparcl1, Ncbp1, Sertad1, Tff3, Rnls, Bola1, Mat2b, Gpx8, Rps6, Btf3, Stat2, Gsta2, Hddc2, Eif5, Skic8, Ndufb8, Naxe, Defb1,
Rab29, Ccdc12, Pdcd6ip, Cycs, Tmem14c, Chchd3, Psma6, Tmem223, Ivd, Bkgd, Use1, Ankrd10, Rpl35a, Ltap1, Ptpn11, HIST1H4B, Mxd4, Dnpep, Dao, Gbe1, Alcam, Ppp2r5c, Rbbp7, Rps11, Adamts1,
Stmn1, Pop5, Fth1, Stt3b, St3gal6, Ethe1, Rab11a, Rpl39, Polr2f, Eef1b2, Itpa, Alas2, Rbis, Mrpl53, Tbca, Rps10, Chmp5, Stn1, Cdc50a, Gucy1b2, Cul3, Mrpl16, Mrpl21, Ostf1, Cavin3,
Cops4, Cmbl, Ndufa10l1, Psmc2, Fuom, Hspa8, Psme2, Bnip3l, Laptm4b, Psmb3, Lamtor2, Psph, Kmt5c, Dus1l, Ankrd13c, Vapb, Commd8, Npm1, Cox14, Rpp14, Sub1, Erlin1, Uba2, Cisd1, Oplah,
Tmem50a, Ndufa5, S100a4, Eif2s1, Rpsa, Mcee, Urod, Rps19, Pts, Rnaset2, Park7, Tagln, Armc10, Anxa1, Hspe1, Iah1, Psma4, Sar1b, Polr2g, C1h11orf98, Samm50, Selenoh, C18h18orf32, Mrps7, Lage3,
Slc7a12, Trir, Gc, Tmed7, Grpel1, Prph, Ran, Rpl32, Akr1a1, Rpl10a, Rps15, Mrpl32, Mrps33, Pccb, Tyrobp, Mgmt, Rpl23, Dync1li2, Tmem256, Lias, Furin, Tagln2, Commd6, Dnajc15, Hadhb,
Nat8f3

Gene list: Acetone-4000 mg/kg in Water-Rat-Kidney-1d
